Experiment: NFKB1 ACTIVATION HUMAN GSE20736 CREEDSID GENE 2522 DOWN
Species: Homo sapiens
Database: ChEA3 benchmark signatures
Content: genes that go down after a single transcription factor is knocked out, knocked down or overexpressed (GEO study)

Genes (302):
BRINP2, NXPH1, GPR88, DHRS13, TMEM132C, AMER2, CCND2, SLIT1, PCDHGC3, HMGCS1, PLCXD3, AASS, COBL, SCUBE2, NRARP, CRISPLD1, SLC1A2, ELMOD1, GRIK1, RGS16, TRIL, RPH3A, ZFP36, IL12A, ID2B,
KLHDC8A, LMO1, OLIG1, RGS6, SCRG1, LHFPL3, RASGRP1, RGS2, NANOG, DISC1, DLX6-AS1, SOX2-OT, CSPG5, ZNF711, APOLD1, KCND3, PTPRZ1, CCZ1B, MAMDC2, CDKN1B, TGFBR3, LINGO1, CNKSR2, TMEM132B, AZGP1,
PLP1, MROCKI, ARC, FIBIN, ABAT, SDK1, HSPA1B, NPL, ETV1, RHOJ, SORL1, RNF157, SOX11, ST8SIA1, TRIM9, PTP4A3, RFX4, CHRM3, ANGPTL2, CTH, FGFBP3, GDPD1, SEZ6L, KCNJ10, BCHE,
LRRC4C, SCN1A, FZD3, SLC18A1, PROX1, PEG3, SLCO1C1, NFIA, CITED1, PCDH19, SATB1, PGAP1, CHL1, PDGFA, RNF157-AS1, SOX8, SOX2, DCT, SNORA28, PANTR1, ITGA7, KCNN2, ASTN1, SLC16A14, GAS7,
LRRTM2, CALB1, CERS1, ALDH8A1, GPM6B, ROBO2, KIZ, RNF180, GRIA2, FAM221A, KCNK10, LMO4, KCNT2, ELMO1, IL33, SLCO4A1-AS1, BTG2, ST3GAL6, CPNE5, WSCD1, DSCAM, SNTG1, CHODL, HEY2, RAB39B,
HES5, MAML2, SNX10, TSPAN7, SPHKAP, JUNB, RSRP1, PRRT2, COL9A3, MYBPC1, HEPACAM, EDNRB, NID2, FLRT3, ACSBG1, HSPA6, RAB33A, DCX, PCDH10, FREM2, PIK3C2B, SLC38A3, GLYCTK-AS1, TOX3, CDH12,
INHBB, VAV3, CELSR2, AQP4, CRB1, RUBCNL, UNC5D, PKIB, SHISA6, TXNIP, CHI3L1, BEAN1, FLRT1, GPM6A, MAPT, RPS16P5, ZNF566, EGR3, CPXM1, PPM1E, VANGL2, FOSB, PCDHB16, TMTC2, PJA2,
SEMA5A, MACROD2, CXCL13, GAS2, PTCHD1, NCAN, CYRIA, CREB5, SESN2, AGT, DBNDD2, PCDH17, LRRN3, SEPTIN3, GDF1, GLUL, STMN4, SLC1A3, H19, GDPD2, ETNPPL, TLE2, ADGRL3, EGR1, LINC01102,
TMSB15A, GALR1, PTH2R, GAB1, RHOB, ADGRB3, EGR2, SOX9, ASCL1, PCDH8, OLIG2, ZNF177, ENKUR, JAM2, SALL3, FOS, ATP1B2, COL21A1, ELAVL4, SGCG, IGSF11, CHST9, RLBP1, LMO2, WASF3,
PCDHA1, PKIA, MOB3B, PCDHB15, SEMA5B, ATF3, PSAT1, SLITRK2, KCND2, CCNL1, INSYN2A, SORCS3, EPHA7, MLC1, FAM226B, SLC4A4, PTPN13, PLPPR5, SCG3, CD200, ALDH6A1, HAS2, PLD5, SPATA6, C7,
TTYH1, TENM4, WNT11, EOMES, FGF14, KIAA1549L, RIT2, GUCY1A1, TNFAIP6, ZNF404, SYT17, SPRY1, SCN4B, HSPA1A, SLC35F1, MIAT, RPE65, DPP6, BACH2, FXYD6, IFIT2, MAGI2, BAALC, SLC6A1, IFIT1,
SLC15A2, RNF128, KCNH8, IER2, LPL, EPHB3, PMP2, REV3L, FABP7, GRIA3, MPPED2, PCDHGA10, PLPPR4, SHC3, KLRC3, PTGS1, MAP3K1, CADM2, EGFEM1P, TMOD1, PLA2G5, ZNF521, TMEM170B, TNFRSF19, SMAD1,
BBOX1, SNTB1
